Gene set: TAK-901_BT-474
Species: Homo sapiens
Database: Harmonizome dataset Tahoe Therapeutics Tahoe 100M Perturbation Atlas
Description: TAK-901 perturbation in BT-474 cell line (Tahoe Therapeutics)
Set type: drug perturbation
Association: gene-drug perturbation associations by differential expression of gene following drug perturbation
Measurement: gene expression by RNA-seq

Increased expression (100):
- FTH1 (ferritin heavy chain 1)
- ERBB2 (erb-b2 receptor tyrosine kinase 2)
- HSP90AA1 (heat shock protein 90 alpha family class A member 1)
- RPL19 (ribosomal protein L19)
- VMP1 (vacuole membrane protein 1)
- RPS3 (ribosomal protein S3)
- HSP90AB1 (heat shock protein 90 alpha family class B member 1)
- PRRC2C (proline rich coiled-coil 2C)
- LUC7L3 (LUC7 like 3 pre-mRNA splicing factor)
- EXT1 (exostosin glycosyltransferase 1)
- SERPINA3 (serpin family A member 3)
- PABPC1 (poly(A) binding protein cytoplasmic 1)
- TC2N (tandem C2 domains, nuclear)
- MT2A (metallothionein 2A)
- SRRM2 (serine/arginine repetitive matrix 2)
- SET (SET nuclear proto-oncogene)
- NFKBIA (NFKB inhibitor alpha)
- UNC13B (unc-13 homolog B)
- PNN (pinin, desmosome associated protein)
- RPS6KA3 (ribosomal protein S6 kinase A3)
- VEGFA (vascular endothelial growth factor A)
- CSNK1A1 (casein kinase 1 alpha 1)
- NCOA6 (nuclear receptor coactivator 6)
- JMJD1C (jumonji domain containing 1C)
- MED13L (mediator complex subunit 13L)
- RPS6 (ribosomal protein S6)
- KMT2E (lysine methyltransferase 2E (inactive))
- AHCTF1 (AT-hook containing transcription factor 1)
- DUSP16 (dual specificity phosphatase 16)
- SETX (senataxin)
- USP47 (ubiquitin specific peptidase 47)
- RBM39 (RNA binding motif protein 39)
- MACF1 (microtubule actin crosslinking factor 1)
- ANKRD12 (ankyrin repeat domain 12)
- YAP1 (Yes1 associated transcriptional regulator)
- RNF19A (ring finger protein 19A, RBR E3 ubiquitin protein ligase)
- VAV3 (vav guanine nucleotide exchange factor 3)
- RBM25 (RNA binding motif protein 25)
- MBD4 (methyl-CpG binding domain 4, DNA glycosylase)
- ITCH (itchy E3 ubiquitin protein ligase)
- HSP90B1 (heat shock protein 90 beta family member 1)
- PRPF3 (pre-mRNA processing factor 3)
- ATP8B1 (ATPase phospholipid transporting 8B1)
- NIPBL (NIPBL cohesin loading factor)
- ARIH1 (ariadne RBR E3 ubiquitin protein ligase 1)
- PPP6R3 (protein phosphatase 6 regulatory subunit 3)
- TRPC4AP (transient receptor potential cation channel subfamily C member 4 associated protein)
- AKAP9 (A-kinase anchoring protein 9)
- SETD5 (SET domain containing 5)
- GOLGB1 (golgin B1)
- MATR3 (matrin 3)
- KIAA1217 (KIAA1217)
- KMT2C (lysine methyltransferase 2C)
- ZNF292 (zinc finger protein 292)
- ZFAND3 (zinc finger AN1-type containing 3)
- ATP2B1 (ATPase plasma membrane Ca2+ transporting 1)
- B2M (beta-2-microglobulin)
- FNDC3A (fibronectin type III domain containing 3A)
- TPM3 (tropomyosin 3)
- EEF2 (eukaryotic translation elongation factor 2)
- RSRC2 (arginine and serine rich coiled-coil 2)
- CUL3 (cullin 3)
- HSPA8 (heat shock protein family A (Hsp70) member 8)
- CCNL1 (cyclin L1)
- SEMA3C (semaphorin 3C)
- SF1 (splicing factor 1)
- ENAH (ENAH actin regulator)
- RAB22A (RAB22A, member RAS oncogene family)
- CWC25 (CWC25 spliceosome associated protein)
- PTK2 (protein tyrosine kinase 2)
- RICTOR (RPTOR independent companion of MTOR complex 2)
- NCOA3 (nuclear receptor coactivator 3)
- PUM2 (pumilio RNA binding family member 2)
- FBXL20 (F-box and leucine rich repeat protein 20)
- LOC102724023 (glutamine amidotransferase class 1 domain containing 3B)
- FHIP1A (FHF complex subunit HOOK interacting protein 1A)
- ARID4B (AT-rich interaction domain 4B)
- HNRNPC (heterogeneous nuclear ribonucleoprotein C)
- ALCAM (activated leukocyte cell adhesion molecule)
- ELF3 (E74 like ETS transcription factor 3)
- WAC (WW domain containing adaptor with coiled-coil)
- S100A8 (S100 calcium binding protein A8)
- FNBP1L (formin binding protein 1 like)
- DNAJC5 (DnaJ heat shock protein family (Hsp40) member C5)
- MKLN1 (muskelin 1)
- GRHL1 (grainyhead like transcription factor 1)
- HSPA9 (heat shock protein family A (Hsp70) member 9)
- PUM1 (pumilio RNA binding family member 1)
- ABTB2 (ankyrin repeat and BTB domain containing 2)
- TSC22D2 (TSC22 domain family member 2)
- RPS12 (ribosomal protein S12)
- HIF1A (hypoxia inducible factor 1 subunit alpha)
- RPS6KB1 (ribosomal protein S6 kinase B1)
- FOXJ3 (forkhead box J3)
- TXNRD1 (thioredoxin reductase 1)
- CTBP2 (C-terminal binding protein 2)
- PIK3R3 (phosphoinositide-3-kinase regulatory subunit 3)
- RAD23B (RAD23 nucleotide excision repair protein B)
- TMEM87A (transmembrane protein 87A)
- KMT5B (lysine methyltransferase 5B)

Decreased expression (100):
- TNFAIP3 (TNF alpha induced protein 3)
- ZMYND8 (zinc finger MYND-type containing 8)
- LASP1 (LIM and SH3 protein 1)
- SCD (stearoyl-CoA desaturase)
- CCND1 (cyclin D1)
- TMSB4X (thymosin beta 4 X-linked)
- DNAH14 (dynein axonemal heavy chain 14)
- ACTG1 (actin gamma 1)
- PARP14 (poly(ADP-ribose) polymerase family member 14)
- TMEM123 (transmembrane protein 123)
- EGR1 (early growth response 1)
- THSD4 (thrombospondin type 1 domain containing 4)
- CEACAM6 (CEA cell adhesion molecule 6)
- STAT1 (signal transducer and activator of transcription 1)
- RARRES1 (retinoic acid receptor responder 1)
- LARGE1 (LARGE xylosyl- and glucuronyltransferase 1)
- MYL12A (myosin light chain 12A)
- RIMS2 (regulating synaptic membrane exocytosis 2)
- LPP (LIM domain containing preferred translocation partner in lipoma)
- PGK1 (phosphoglycerate kinase 1)
- RPS24 (ribosomal protein S24)
- ACSS2 (acyl-CoA synthetase short chain family member 2)
- RAD51B (RAD51 paralog B)
- H1-0 (H1.0 linker histone)
- KRT8 (keratin 8)
- PITPNC1 (phosphatidylinositol transfer protein cytoplasmic 1)
- IGFBP5 (insulin like growth factor binding protein 5)
- IFIH1 (interferon induced with helicase C domain 1)
- MLLT6 (MLLT6, PHD finger containing)
- ASPH (aspartate beta-hydroxylase)
- PLSCR1 (phospholipid scramblase 1)
- MMP24OS (MMP24 opposite strand)
- SHANK2 (SH3 and multiple ankyrin repeat domains 2)
- PTMA (prothymosin alpha)
- RPL34 (ribosomal protein L34)
- IL1RAPL2 (interleukin 1 receptor accessory protein like 2)
- ERO1A (endoplasmic reticulum oxidoreductase 1 alpha)
- KRT7 (keratin 7)
- RPL27A (ribosomal protein L27a)
- NABP1 (nucleic acid binding protein 1)
- HLA-C (major histocompatibility complex, class I, C)
- EIF2AK2 (eukaryotic translation initiation factor 2 alpha kinase 2)
- ZFP36L1 (ZFP36 like 1 zinc finger CCCH-type)
- LMNA (lamin A/C)
- PATJ (PATJ crumbs cell polarity complex component)
- RPL35A (ribosomal protein L35a)
- TMEM263 (transmembrane protein 263)
- MYL12B (myosin light chain 12B)
- TUBB (tubulin beta class I)
- RRM2 (ribonucleotide reductase regulatory subunit M2)
- S100A6 (S100 calcium binding protein A6)
- DIP2C (DIP2 acetate--CoA ligase C (putative))
- MGP (matrix Gla protein)
- PRELID2 (PRELI domain containing 2)
- RNF213 (ring finger protein 213)
- LMAN1 (lectin, mannose binding 1)
- BZW1 (basic leucine zipper and W2 domains 1)
- PSMD3 (proteasome 26S subunit, non-ATPase 3)
- AEBP2 (AE binding protein 2)
- PBX1 (PBX homeobox 1)
- ITPR1 (inositol 1,4,5-trisphosphate receptor type 1)
- NUCKS1 (nuclear casein kinase and cyclin dependent kinase substrate 1)
- IMMP2L (inner mitochondrial membrane peptidase subunit 2)
- PTPRN2 (protein tyrosine phosphatase receptor type N2)
- FBXO34 (F-box protein 34)
- PLEKHG4B (pleckstrin homology and RhoGEF domain containing G4B)
- CD164 (CD164 molecule)
- ZBTB20 (zinc finger and BTB domain containing 20)
- CDK12 (cyclin dependent kinase 12)
- EXOC4 (exocyst complex component 4)
- CALU (calumenin)
- TNS3 (tensin 3)
- MIPOL1 (mirror-image polydactyly 1)
- DTNA (dystrobrevin alpha)
- TMSB10 (thymosin beta 10)
- IRF9 (interferon regulatory factor 9)
- TENM4 (teneurin transmembrane protein 4)
- TRIM56 (tripartite motif containing 56)
- CRIM1 (cysteine rich transmembrane BMP regulator 1)
- MAP4 (microtubule associated protein 4)
- ZNF124 (zinc finger protein 124)
- SOX4 (SRY-box transcription factor 4)
- FGF13 (fibroblast growth factor 13)
- SEMA4A (semaphorin 4A)
- CCSER1 (coiled-coil serine rich protein 1)
- SMC4 (structural maintenance of chromosomes 4)
- DSG2 (desmoglein 2)
- IRF2BP2 (interferon regulatory factor 2 binding protein 2)
- GSDMB (gasdermin B)
- RIGI (RNA sensor RIG-I)
- ANLN (anillin, actin binding protein)
- CSTF3 (cleavage stimulation factor subunit 3)
- ENOSF1 (enolase superfamily member 1)
- KRT86 (keratin 86)
- RAB1B (RAB1B, member RAS oncogene family)
- PRR11 (proline rich 11)
- INHBA (inhibin subunit beta A)
- DDX60 (DExD/H-box helicase 60)
- STAU1 (staufen double-stranded RNA binding protein 1)
- FARP1 (FERM, ARH/RhoGEF and pleckstrin domain protein 1)
